Set: BRD-K45117373_-666_MCF7_6.0_h_10.0_um
Species: Homo sapiens
Database: Harmonizome dataset LINCS L1000 CMAP Signatures of Differentially Expressed Genes for Small Molecules
Set type: small molecule perturbation
Association: gene-small molecule associations by differential expression of gene following small molecule perturbation
Measurement: gene expression by L1000 assay

Increased expression (10):
- EFNB2 (ephrin B2)
- PRKAR2B (protein kinase cAMP-dependent type II regulatory subunit beta)
- 1060P11.3
- FXYD2 (FXYD domain containing ion transport regulator 2)
- SOX9 (SRY-box transcription factor 9)
- ANXA5 (annexin A5)
- C6orf62 (chromosome 6 open reading frame 62)
- MAFB (MAF bZIP transcription factor B)
- ANKRD10 (ankyrin repeat domain 10)
- CDKN1C (cyclin dependent kinase inhibitor 1C)

Decreased expression (21):
UGT2B17, CD99, TIMP3, NID1, RALGDS, DHRS2, ASS1, CSRP2, LGALS3BP, IGL, INAVA, RFTN1, ADA, HES1, CD9, LUM, SCGB2A1, APOD, MYL9, FGG, MBP
